Organism: Homo sapiens
Source: Enrichr library LINCS L1000 Chem Pert
Set type: genes differentially expressed after treatment with a drug or compound
Resource: https://clue.io/

Up-regulated or higher (46):
- ARPP19 (cAMP regulated phosphoprotein 19)
- PLXNA1 (plexin A1)
- SRGN (serglycin)
- FERMT2 (FERM domain containing kindlin 2)
- ZSCAN12 (zinc finger and SCAN domain containing 12)
- PLXDC1 (plexin domain containing 1)
- BCAT1 (branched chain amino acid transaminase 1)
- CPS1 (carbamoyl-phosphate synthase 1)
- POLR1HASP (POLR1H antisense, pseudogene)
- SLC22A1 (solute carrier family 22 member 1)
- BLOC1S1 (biogenesis of lysosomal organelles complex 1 subunit 1)
- CYP2A7 (cytochrome P450 family 2 subfamily A member 7)
- DCLK1 (doublecortin like kinase 1)
- DHRS7 (dehydrogenase/reductase 7)
- HESX1 (HESX homeobox 1)
- CLDN7 (claudin 7)
- FN1 (fibronectin 1)
- ZPBP (zona pellucida binding protein)
- BLNK (B cell linker)
- RFX1 (regulatory factor X1)
- SIKE1 (suppressor of IKBKE 1)
- HYAL4 (hyaluronidase 4)
- BAHD1 (bromo adjacent homology domain containing 1)
- ZP2 (zona pellucida glycoprotein 2)
- ZNF839 (zinc finger protein 839)
- GREM1 (gremlin 1, DAN family BMP antagonist)
- CD33 (CD33 molecule)
- CIB2 (calcium and integrin binding family member 2)
- ARHGAP33 (Rho GTPase activating protein 33)
- ZRSR2 (zinc finger CCCH-type, RNA binding motif and serine/arginine rich 2)
- SLC3A2 (solute carrier family 3 member 2)
- ALPL (alkaline phosphatase, biomineralization associated)
- TFDP1 (transcription factor Dp-1)
- ACTL8 (actin like 8)
- PLP1 (proteolipid protein 1)
- ESRRA (estrogen related receptor alpha)
- CERS4 (ceramide synthase 4)
- ZNHIT1 (zinc finger HIT-type containing 1)
- WDR26 (WD repeat domain 26)
- PLS3 (plastin 3)
- SGCB (sarcoglycan beta)
- SSTR3 (somatostatin receptor 3)
- CYB5B (cytochrome b5 type B)
- DHRS12 (dehydrogenase/reductase 12)
- GREM2 (gremlin 2, DAN family BMP antagonist)
- SNX7 (sorting nexin 7)

Down-regulated or lower (60):
LDLRAP1, CACNA1G, IL27RA, USP15, POU4F3, BRD3OS, ADCY2, CRELD2, CASP1, BIRC5, MLEC, HMOX1, TCP11L1, KRIT1, ACO2, MARS1, IFT81, ETS1, FOXO3, PRDM2, ITGB4, HUS1, NRTN, IL17RC, NRSN2,
ARG2, DDX31, CHML, COL6A1, HSPG2, CCDC86, SLC27A3, KRT5, PLXNB2, PDIA5, ACD, CCNC, MYCBP2, NOX4, ZNF821, HADHA, TCF3, NRF1, ITSN1, BEX4, CHD1L, XK, TAFAZZIN, SYNRG, DHDDS,
NRG1, PHKA1, BMP3, CALU, EP300, LHX1, TM4SF1, PSD4, ITGA2, ESR1

Gene list: CPC018 NPC 24H-probucol-10.0
